Organism: Homo sapiens
Source: Enrichr library LINCS L1000 Chem Pert
Set type: genes differentially expressed after treatment with a drug or compound
Resource: https://clue.io/

Up-regulated or higher (59):
ABCA1, ABCA5, ADSS2, ALDOB, AMT, AMZ2, ANKRA2, APBB2, ARHGAP28, ARID1A, B3GALT1, BATF, BCL7A, BNC2, C2orf68, CA12, CACYBP, CBFA2T2, CDHR1, CDK10, CEP97, CLPX, CR2, DICER1, DLGAP4,
DNAI2, DSG2, ECEL1, EP300, ERGIC3, ERLIN1, GJB5, GPR12, HEBP1, HLF, HLTF, HSP90B1, HSPH1, IGHM, KANSL1L, MELK, NAXD, NOTCH1, NRG1, NRIP3, PHGDH, POLD4, PROS1, PTK2B, SMC1A,
SYNGR3, TMEM258, USP14, ZNF586, ZNHIT1, ZRSR2, ZSCAN12, ZSCAN16, ZZEF1

Down-regulated or lower (16):
SPAG7 INPP5D KCNJ16 SMYD3 PLCB3 RECK CXCR5 AURKA MAPKAPK2 AMDHD2 HTT ADCY9 NOS3 CALM1 ADM NUS1P3

Gene list: CPC018 HT29 6H-ssr 69071-10.0
